Set: BRD-A28105619_curcubitacin I_HEPG2_6.0_h_10.0_um
Species: Homo sapiens
Database: Harmonizome dataset LINCS L1000 CMAP Signatures of Differentially Expressed Genes for Small Molecules
Set type: small molecule perturbation
Association: gene-small molecule associations by differential expression of gene following small molecule perturbation
Measurement: gene expression by L1000 assay

Increased expression (83):
1060P11.3, ABLIM1, ACTN1, ADM, ASNS, ATF3, BAG3, BTG1, BTG3, CADM1, CCN1, CCN2, CD55, CDKN1A, CDKN1C, CEBPG, CEP15, CHIC2, CRABP1, DDIT3, DDIT4, DKK1, DUSP1, DUSP5, EIF5,
FHL2, FOSL1, GABRP, GADD45B, GCLM, GREB1, GULP1, HMOX1, HSPA1A, HTATIP2, IER2, IFRD1, ISG20, JUN, KCMF1, KDM3A, KLF6, KLHL21, KRT14, KRT6B, LDLR, LOX, MAFF, MAP1B, MAP7,
MCL1, MLLT11, MT1G, MYBL1, MYL9, NAV3, NIBAN1, PARP2, PELI1, PTX3, RIOK3, RLF, RND3, SERPINE1, SFN, SH3GLB1, SLC3A2, SLC7A11, SNX11, SPAG9, SPRED2, SRGN, TRIB3, TUBB2A, TUBB6,
TXNRD1, UPP1, VEGFA, VPS37B, WIF1, YARS1, ZFP36, ZNF93

Decreased expression (52):
PCNA, MAP4K4, ORM1, ST6GAL1, IGLL3P, DIPK1A, BLNK, ERLIN2, CFB, ATP6V0E1, PCLAF, SKP2, KNG1, B3GNT1, TYMS, CANT1, ADH1B, PTPRC, CRYBG1, IL17RB, SERPINA1, ATF5, RBP4, IDH1, SORBS3,
MCM6, KCTD12, CFI, MCM2, MXRA5, AGT, DHCR24, TFPI2, IGHM, AHSG, SCD, RPS11, YWHAE, FABP1, RRM2, COL1A2, ADH5, CEBPA, PDHB, GLUL, CFH, ADD3, YWHAB, IGKC, IGFBP5,
MCAM, AHCY
